GABRP knockdown 96h PC3
Homo sapiens, Enrichr library L1000 Kinase and GPCR Perturbations

Set type: genes differentially expressed after knockdown, knockout, mutation or overexpression of the named gene
Resource: https://clue.io/

Up-regulated or higher (300):
ABCF2, ACTL7B, ADAMTS13, ADAR, ADCYAP1R1, ADM2, AFF4, AKAP4, ALPI, ANAPC2, ANKMY1, APBA1, AQP6, ARF1, ARHGEF6, ATP11A, ATP2B3, ATP8B2, BACH1, BAG5, BARX2, BCL3, BCOR, BORCS8, BRF1,
BTBD7, C1orf159, CACNG3, CACNG5, CARS1, CAVIN3, CBLB, CBX6, CCDC15, CCDC40, CCN1, CCT8L2, CD164, CD7, CDK5RAP2, CDKL1, CFI, CHMP1A, CHRD, CHRNA4, CIB1, CLDN1, CLDN11, CNGB3, CNTFR,
COL17A1, COMT, COPE, COQ7, CORO7, CREBBP, CRNN, CRTC1, CTBP2, CTLA4, CXXC1, CYP3A43, DAXX, DCAKD, DCLRE1B, DDN, DDX24, DDX42, DGCR2, DGKB, DHX32, DLX6, DMRT1, DPYSL4, DRP2,
DSN1, DTX2, DTX4, DUSP14, ECE1, EEF2, EEF2KMT, ERICH1, EXOC7, EXTL3, EYA3, FAM120A, FAM120C, FAM66D, FBXO11, FBXO24, FCHO1, FOXD2, FOXO1, FRAT1, FRMD8, FSD1, FUS, GART, GATAD2A,
GBX2, GDF11, GLB1L, GPER1, GPR45, GPR6, GRIN2C, GRK2, GTF2F1, GTPBP4, GUSBP3, H2AC14, HCN2, HLCS, HMG20B, HMGN1, HNRNPA0, HP1BP3, HTR7, IFT57, IGFALS, IGKV1-5, IGKV4-1, IL12RB1, IL3,
IPO7, ITGAL, KCNA4, KCNJ14, KIAA0087, KIF22, KIF25, KIFC1, KIR3DL3, KSR1, LAPTM4A, LARP4B, LCT, LGALS2, LHX6, LIMK1, LINC00115, LIPC, LMTK2, LOC100286895, LOC100287590, LOC399904, LOXL1, LSR, MAP3K11,
MAP7D3, MATCAP2, MBD2, MBOAT2, ME2, MED18, MED31, MEX3D, MIEF1, MINDY2, MLL4, MMP7, MOK, MORN1, MRPS2, MTHFR, MTMR3, MTO1, MUC7, MYBPC3, MYL10, MYLK3, MYO1C, NDP, NDST1,
NDUFAF5, NECTIN1, NOP16, NPEPL1, NR6A1, NT5C2, P4HB, PADI3, PAPOLB, PCNT, PDHB, PDP1, PDX1, PGLYRP4, PHACTR4, PHF20L1, PHLDA3, PKD2L2, PKP1, PLCB2, PMPCA, PMS2P1, POLG, POLL, POLR1C,
POLR2A, POU2AF1, POU3F1, POU6F1, PRAMEF12, PRM1, PRPF31, PSG1, PTPRU, QRICH1, RAB27B, RAD52, RASGRP2, RBBP9, RBFOX1, RCC1, RFX1, RHO, RHOBTB2, RNLS, RORB, RPL10L, RPL13, RPL17, RPL3,
RPS14P3, RPS2P45, RPUSD2, RRN3P1, SEMA4F, SERHL2, SEZ6L, SFRP5, SIAH1, SIRT7, SLC12A4, SLC15A1, SLC16A8, SLC6A11, SLC6A8, SLC7A2, SLC7A8, SLCO1C1, SMAD1, SNRNP70, SPATA1, SPATA31C2, SPN, SRPK2, ST3GAL4,
STATH, STK25, SUGP1, SURF2, SUSD6, SUV39H2, SUZ12, TAAR5, TAF9B, TBCD, TCP1, TENT5C, TNFRSF21, TNKS, TNNI2, TNP1, TNXB, TOR1B, TPH1, TRAPPC10, TRMT9B, TSPAN32, TTC21B, TTPAL, TUBB3,
TUBGCP2, TXK, UBASH3A, UBE2I, USP22, USP39, USP9X, UTY, VPS13D, VWA7, WDR37, WDR45B, WDR70, XYLB, YBX2, ZBTB35, ZC2HC1C, ZCCHC14, ZER1, ZNF142, ZNF280B, ZNF384, ZNF750, ZNRF4, ZP2

Down-regulated or lower (300):
TAPBP, HTR1B, CDT1, PDE10A, DUSP9, CHRM5, BCL7C, SMAP1, TAOK2, CD4, ERMAP, CHGA, SLC25A20, UTP25, PAFAH1B3, SLC38A4, IMMT, PLAC1, CNR2, SFT2D2, PIWIL1, TRAPPC14, CNTN1, CCDC30, UBA3,
GRAMD1C, GPC5, PAX7, CSN1S1, GHSR, BAD, ZNF343, ENOPH1, SNX4, CCDC170, RFC2, UNC5C, TMED7, ERP44, GYG2, ABHD3, SPTA1, RAB22A, CAMTA1, HRC, FGF3, TM2D1, ERI2, VPS33B, FBXL8,
THOC7, VPS35L, SLC13A4, ITSN1, LYPD1, GADD45GIP1, TYRP1, TNFSF10, WWC3, CNNM2, TPM3, EIF1B, EVI2A, SLC12A9, FCGR2C, GUCY2C, PDE3B, NPHS2, GPR137, HAL, SCRN3, SLC12A1, KIF24, YIPF6, MMD,
BMPR1A, UPK3A, BCL2L14, TRIM23, SEPTIN10, UBE2B, EXOC2, EIF2B5, CNOT1, CD8A, ZBED1, STX18, MTF2, VAMP4, SMG7, CDC37L1, SCFD1, OR10C1, KLHL20, ATXN1, MED8, RPL9, CCR6, MCOLN3, NAT8B,
EPB41L3, MYO6, MLANA, RAD51, CD80, EPS8, PSKH1, KAT6A, PCNX4, HIC1, ZKSCAN7, NKAPD1, STMN3, BTBD18, ALPP, FOXA1, SOX2, PPP2R5A, FUBP3, SCNM1, KIF11, YIPF3, NANS, RBM19, DRG2,
STAMBPL1, KLF3-AS1, SLC67A2, APLNR, TGS1, ZW10, PAX8, RRH, NR0B1, ITPR2, RTF2, MIPEP, FGL1, ARHGAP6, PPP2R1B, MAGEC2, SRR, SLCO5A1, PLA2G6, TNIP3, RAP2B, HRG, FBXO28, HMGN5, TIA1,
LOC100507284, TNN, GGT5, FAM162A, ZNF764, CLEC4A, SBNO1, ZNF35, TRIM38, PROX1, ROR1, DCP1A, GRIK2, H2AJ, FAM117A, NAT2, YBX3, PAOX, SZT2, GTF2A2, PROC, EIF2B4, SMARCD1, ST8SIA4, CUL5,
KRT35, ST3GAL6, SMUG1, SLC30A10, PAH, PLD1, HAND2, REL, RUSC1, SLC10A3, HSD17B3, F10, CCDC70, ZBTB44, ATP5MC3, SVEP1, BLZF1, IKBKB, ANKRD49, RIMS2, SLC5A12, TBC1D13, LIM2, KHNYN, SIGLEC8,
ZBTB3, PKP4, CBX5, SINHCAF, PMEL, PRSS1, KCND2, ZCCHC8, P2RY10, DHX40, FGB, BET1, PITPNC1, SLC13A3, PSMB10, PFDN2, FUT4, TTC12, HSD3B2, PACS2, DCAF15, ZNF214, N4BP1, HLA-DRB4, ZNF41,
CLCN2, CKS1B, VPS13A, IL23A, RNF5, ST6GAL1, KRTAP5-9, SLC22A8, TNFSF8, ATAT1, CLPS, NDUFB4, CUZD1, AOX1, IL12A, HGSNAT, PDCD10, FRZB, TMEM14B, COPS5, PBLD, ASCL2, NIN, MRPS14, FPGT,
CD36, SH3BGR, ARHGAP4, ALDH1A2, PSMA2, TSR3, TTC38, MAPKAPK5, ARHGEF11, UMOD, JAK2, TUBA1B, KCNA2, NUFIP1, MARCHF1, TSR2, TPT1, WDR5B, H4C13, TRIP11, VPS13B, CLDND1, HCFC1R1, SLC2A4, RAD54B,
HBQ1, DMXL1, COX10, PIK3CG, TGDS, DTX2P1-UPK3BP1-PMS2P11, RASSF9, OTUB1, AAAS, TNS4, FMO4, ASPM, TRPC7, CCN6, BMPR2, RPS6KB2, PROZ, APOM, ATP2C1, MEOX2, TRIM21, PLA2G3, CYP3A5, HPN, SPRED2
